LJP008 HCC515 24H-decitabine-10
Homo sapiens, Enrichr library LINCS L1000 Chem Pert

Set type: genes differentially expressed after treatment with a drug or compound
Resource: https://clue.io/

Up-regulated or higher (38):
COL3A1 IFI27 NPTX2 MAST4 AQP3 SULF1 PSIP1 GALNT3 TUBB2A GOLT1B MFAP5 SCAND1 SERPINB9 NUCB2 FKBP5 THBS2 RET FN1 COL1A1 ENPEP FRZB TAGLN NNMT CALML4 CXCL14
TFPI SPINT2 ENPP4 POSTN CASP7 EPHA3 PELI1 LRRC41 ASS1 CRABP1 RHOB LXN RECQL

Down-regulated or lower (36):
ABCC3, AGR2, AKR1B1, ARHGEF12, ARL4C, BCHE, BLNK, CD44, CIAPIN1, CNN3, DKK3, FCER1G, GPNMB, HK2, ID1, IFRD2, IQGAP2, LRRN3, MMP12, MMP7, MTA1, MUC5B, MYC, PAN2, PHLDA1,
SIK1, SOX4, TBX3, TCF4, TCIM, TGFBR2, TM4SF1, TSPAN8, TTC3, VSIG4, WNT5A
